# CRCGN015_HEPG2_48H:O07

Organism: Homo sapiens
Source: Harmonizome dataset Carcinogenome Chemical Perturbation Carcinogenicity Signatures
Set type: small molecule perturbation
Association: gene-small molecule perturbation associations by differential expression of gene following small molecule perturbation
Measurement: gene expression by L1000 assay

indometacin 99.61 um perturbation at 48 h in HEPG2 (Carcinogenome)

Increased expression (11):
- MYBL2 (MYB proto-oncogene like 2)
- FPGS (folylpolyglutamate synthase)
- TRIB3 (tribbles pseudokinase 3)
- PMM2 (phosphomannomutase 2)
- ECH1 (enoyl-CoA hydratase 1)
- FDFT1 (farnesyl-diphosphate farnesyltransferase 1)
- MTHFD2 (methylenetetrahydrofolate dehydrogenase (NADP+ dependent) 2, methenyltetrahydrofolate cyclohydrolase)
- BAD (BCL2 associated agonist of cell death)
- ASNS (asparagine synthetase (glutamine-hydrolyzing))
- FADS2 (fatty acid desaturase 2)
- PLSCR3 (phospholipid scramblase 3)

Decreased expression (7):
- EIF5 (eukaryotic translation initiation factor 5)
- JMJD6 (jumonji domain containing 6, arginine demethylase and lysine hydroxylase)
- HACD3 (3-hydroxyacyl-CoA dehydratase 3)
- SAP30BP (SAP30 binding protein)
- RSRC2 (arginine and serine rich coiled-coil 2)
- ADH5 (alcohol dehydrogenase 5 (class III), chi polypeptide)
- CYTIP (cytohesin 1 interacting protein)
